Organism: Homo sapiens
Source: Enrichr library Disease Perturbations from GEO
Set type: genes differentially expressed in disease samples or models against controls
Resource: http://www.ncbi.nlm.nih.gov/geo/

Up-regulated or higher (315):
ACADVL, ACTB, ADAR, ADCY7, ADD3, ADPGK, ALDOA, ALOX5AP, ANXA2, AP3S1, APMAP, ARHGEF3, ARID5B, ARMCX6, ARPC2, ARPC5L, ATF4, ATP5F1C, ATP5MF, BATF, BAZ1A, BHLHE40, BTN3A1, BTN3A2, CALM2,
CAPN2, CAPNS1, CARS1, CASP1, CBFB, CCL5, CCND2, CCND3, CCNL1, CD164, CD3D, CD69, CD8A, CD99, CDC25B, CDC42SE1, CFL1, CHCHD2, CHKB-CPT1B, CIB1, CIRBP, CISH, CLEC2B, CNP, COX6B1,
COX7A2, COX7B, COX8A, CRTC3, CRYBG1, CSK, CST7, CTBP1, CX3CR1, CXCR4, DARS1, DDIT4, DDX21, DDX39A, DDX60, EIF1, EIF1B, EIF2AK2, EIF3CL, EIF4A1, ENO1, ERH, FAM13A, FAS, FDFT1,
FKSG49, FTH1P5, FYN, GAPDH, GATAD2A, GBP1, GBP2, GCC2, GCH1, GLRX, GMFG, GNLY, GOLGA8A, GPI, GPR171, GSTK1, GZMA, GZMB, GZMH, GZMK, H3-3B, HBA1, HBB, HERC5, HERC6,
HERPUD1, HIF1A, HINT1, HLA-A, HLA-C, HLA-DPA1, HLA-DPB1, HLA-DRB1, HLA-DRB5, HLA-G, HMGB1, HMGB2, HMGN1, HMGN2, HNRNPK, IARS1, ID2B, IFI16, IFI27, IFI35, IFI44, IFI44L, IFI6, IFIT1, IFIT3,
IFITM1, IFITM2, IL2RB, IRF1, IRF7, IRF9, ISCU, ISG15, ISG20, ITGA4, ITK, ITM2A, JAK1, KDM3B, KLF10, KLRK1, LAMP3, LAP3, LBR, LCP1, LDHA, LGALS3, LGALS3BP, LOC100510581, LOC728825,
MAT2B, MATR3, MCM3, MIF, MIR21, MKNK2, MORF4L1, MT1E, MT1F, MT1H, MT1HL1, MT1X, MT2A, MTCH1, MX1, MX2, MYC, MYD88, MYO1F, MYOM2, NAE1, NBPF10, NBPF15, NCK2, NDUFS5,
NFKBIA, NISCH, NKG7, NMI, NPIPA1, NPIPB5, OAS1, OAS2, OAS3, ODC1, OPHN1, OPTN, OS9, PABPC1, PARP12, PARP8, PCNP, PDE3B, PFKP, PFN1, PHF11, PIM1, PIM2, PITPNB, PITPNC1,
PLAC8, PLP2, PLSCR1, PNRC1, POLR2B, POMP, PPIA, PPP1CC, PPP2R5C, PPP6C, PRDX6, PRF1, PSMA1, PSMA5, PSMA6, PSMB10, PSMB8, PSMB9, PSME1, PSME2, PTP4A2, R3HDM4, RAB8A, RAP1A, RBX1,
RCBTB2, RFTN1, RGS1, RIOX1, RNASET2, RNF44, RPL10, RPL10A, RPL13A, RPL23A, RPL24, RPL27, RPL28, RPL30, RPL34, RPL36AL, RPL41, RPL7A, RPS15A, RPS17, RPS18, RPS19, RPS20, RPS23, RPS27,
RPS28, RPS29, RSAD2, RUNX3, S100A4, S100A6, S1PR1, SARS1, SAT1, SATB1, SELENOT, SELL, SEPTIN7, SEPTIN9, SETD5, SF3B1, SHFL, SLBP, SLC25A16, SMCHD1, SNX6, SOCS2, SP110, SPATS2L, SPG11,
STAT1, STAT3, STK24, SUZ12, SYNE2, TAB2, TAF10, TAP1, TAPBP, TBCB, TBX21, TFRC, TMEM123, TMEM126B, TMSB10, TNFAIP3, TNFRSF1B, TPI1, TRIM21, TRIM22, TRMT5, TUBA1A, TUBA1B, TUBB, TUBB4B,
TXNL1, UBB, UBE2D3, UBE2L6, USP15, USP18, VAPA, VPS4B, XAF1, XIST, XPO1, YARS1, YWHAQ, YWHAZ, ZCCHC2

Down-regulated or lower (285):
ABHD3, ABLIM1, ACTG1, AKR1B1, AKTIP, ANKRD55, ANXA1, AQP3, ARCN1, ARF1, ARHGDIB, ARHGEF18, ARPC1B, ARPC5, ATP1A1, ATP5F1A, ATP5MC2, ATP5PB, ATP5PO, ATP6V0B, ATP6V1G1, B2M, BACH2, BAG3, BCAP31,
BCL11B, BPTF, BTF3, BTG1, C11orf21, CBX7, CCNI, CCR2, CCR7, CCT3, CD247, CD27, CD37, CD3E, CD48, CD52, CERK, CETN3, CLIC1, CLK2, CNBP, COTL1, CRBN, CRIP1, CSGALNACT1,
CTDSP2, CYTIP, DAP3, DCXR, DDX5, DGKD, DYNLL1, EEF1A1, EEF1B2, EEF1D, EEF1G, EEF2, EEIG1, EIF3D, EIF3E, EIF3F, EIF3H, EIF3K, EIF3L, EIF4A2, ERP29, ESYT1, EVI2A, FAU, FBL,
FCMR, FTL, FXYD5, FYB1, GABARAP, GATA3, GDI1, GIMAP4, GIMAP5, GIMAP6, GNG10, GOLGA7, GPR18, GPR183, GPX1, GPX4, H1-10, H2AZ1, HADHA, HAX1, HDAC1, HLA-E, HLA-F, HLA-J, HNRNPA1P10,
HNRNPA2B1, HSP90AA1, HSPA1A, HSPA8, ICAM2, ICAM3, ID2, IL11RA, IL2RG, IL32, IL7R, ITGB2, ITPKB, IVNS1ABP, JTB, KCTD7, KLHDC2, KLRB1, LAPTM4A, LAPTM5, LBH, LCK, LDHB, LDLRAP1, LEPROTL1,
LIMS1, LINC00342, LITAF, LOC100510224, LPAR6, LRRFIP1, LSM6, LTBP3, LY9, LYZ, MAN2B1, MRFAP1L1, MSL1, MTR, MXRA7, MYL12B, MYLIP, MZT2A, NACA, NACA4P, NAP1L1, NDFIP1, NDUFA1, NDUFAF3, NDUFC1,
NEMF, NME1-NME2, NOSIP, NOTCH2NLA, NPM1, NUCLEOLIN, NUP43, OAZ1, OXA1L, PACSIN2, PCBP1, PFDN5, PGGHG, PHB2, PI4KAP1, POP5, PPA1, PRKACB, PRPF8, PSAP, PTBP1, PTMA, PTMAP5, RAC2, RACK1,
RAN, RANBP6, RBL2, RGCC, RHOH, RIPOR2, RLIM, RNF167, RPL11, RPL12, RPL13, RPL13AP6, RPL18, RPL18AP3, RPL23, RPL26, RPL3, RPL35, RPL35A, RPL36, RPL37, RPL39, RPL4, RPL5, RPL6,
RPL7, RPL8, RPL9, RPLP1, RPLP2, RPS11, RPS13, RPS16, RPS2, RPS21, RPS24, RPS25, RPS26, RPS3A, RPS4X, RPS5, RPS6, RPS7, RPS8, RPS9, RPSA, RSL24D1, RUNX1-IT1, S100A8, S100A9,
SACM1L, SEC61B, SEC62, SEM1, SERINC5, SESN1, SETD1B, SH3YL1, SLC25A5, SLC25A6, SLC35E2B, SNHG32, SNRPD2, SNURF, SOD1, SORL1, SPCS1, SPOCK2, SRP14, SRP9, SSR2, ST3GAL1, STAT6, SUN2, TAF7,
TIMP1, TLE5, TM2D3, TMA7, TMEM14B, TMEM204, TMSB4X, TOMM20, TOMM7, TPT1, TRAF3IP3, TRAJ17, TRBC2, TSC22D3, TUFM, TXNIP, UBC, UCP2, UFC1, UQCR10, UQCRB, USP10, UXT, VAMP8, VIM,
VPS28, VPS51, WASF2, WDR82, XBP1, YWHAB, ZBTB18, ZDHHC11, ZNF160, ZNF721

Set: systemic lupus erythematosus DOID-9074 human GSE10325 sample 692
Study: GSE10325
